Hypercholesteremia C0020443 mouse GSE3889 sample 221
Mus musculus, Enrichr library Disease Perturbations from GEO

Study: GSE3889
Set type: genes differentially expressed in disease samples or models against controls
Resource: http://www.ncbi.nlm.nih.gov/geo/

Up-regulated or higher (302):
Ctsl, Rpl18a, Rpl23, Ubb-ps, Ephx1, Calr, Sprr1a, Mpeg1, Rpl41, Clptm1l, Rps20, Ugdh, Rpl13, Ubald2, Rps3a1, Tnfrsf12a, Apoa4, Hspb1, Srm, Rpl17-ps9, Rpl38, Rps8, Pgk1, Rpl34, Rpl24,
Hexa, Spp1, Lgals3, Taf9-ps, Actb, Apoe, Hpx, Hspa1b, Txn1, Gm10709, Ppia, Nme2, Rps15, Rplp0, Rps27rt, Gm6788, Apoc2, Gm10268, Psap, Rplp1, Ces2c, Ly6e, Dnajb9, Slpi, E430024C06RIK,
Grn, Ppib, Rpl37rt, Insig2, Gstm1, Cfl1, Rpl28, Vcp, Hamp, Atox1, S100a11, Cd9, LOC630855, Slc3a2, LOC100504949, Ppa1, Gm5805, Fau, Cbr3, Rpl10a, 1200016E24RIK, Sgk1, Ehhadh, S100a8, Gsta2,
Cd14, Rps17, Mdh2, LOC100048552, Rpl26, Ero1a, GM3601, Ahsg, Apoa1, Rpl35, Lrg1, Rps4x, Crip2, Srgn, Gsta1, Rnh1, Tmem176b, 1200015M12Rik, Gm7334, Cyp2a5, Rpl27a, Rpl9, Cd5l, Gstm2, Dusp1,
Rps24, Rps29, Rpl11, A130040M12Rik, Slc25a5, Rpl37a, Morf4l2, Rps16-ps2, Rpl35a, Eif4ebp1, Gm12508, Ftl1, Lyz1, Blvrb, Rack1, Rsad2, Eef1a1, H2ac23, Akr1a1, Rps26, Lyz2, Hsp90b1, Rps27l, Aprt, Plin2,
Gpx4, Abcb4, Pfn1, Tkt, Pgd, Lgals1, Rpl15, Ctss, Cyp2d9, Apoc3, Cltc, D17H6S56E-5, Gm8225, Anxa5, Lcn2, Fabp5, Anxa2, Lrrc59, Rpl22l1, Atp6v0c, Tomm20, Creld2, Ldha, Gclc, Gm16374,
S100a10, Vsig4, Atp6ap2, Aldob, Rps10, Calm2, Cndp2, Cdh1, Rpl14, BC094435, Rps11, Tgm2, Csf1r, Ear2, Mfge8, Rpl21, Rpsa, Creg1, Tmsb10, C1qb, Osgin1, Eef1b2, Ctsd, Tax1bp3, Rpl10,
Ly6d, Gm5526, H2az1, Pabpc1, Arpc2, Gm3150, Rplp2, P4hb, Gm10269, Rpl5, Got1, Rpl36, Gsta4, Rps28, Cbr1, Ran, Tubb2a, Gapdh, Rpl27, Krt8, C1qa, Ugt2b35, Rpl7a, Ddit4, Apcs,
C1qc, Myl12a, Gstp1, Gpi1, Capns1, Hint1, Ubc, Sqstm1, Lpl, Tmsb4x, Clu, Clec7a, Rps23, Krt18, LOC100044627, C1qbp, Rps6-ps4, Rpl6, Manf, Cox6a1, Rpl19, Slc39a4, Eno1b, Tpi1, Arg1,
Rpl3, Uba52, Rps7, Rpl31-ps12, Rps2, GM19420, Ptma, Psmd8, Ccl6, Rdh9, Dcn, Rpl31-ps17, Tuba1b, Ctsz, Igfbp1, Lgals3bp, Hspa5, Alb, Prdx1, H3f3b, 3930401B19Rik, Tm4sf4, Sec61g, Cstb, Gm4076,
Ifitm3, Rps14, Hp, Rpl39, Esd, Cth, Rpl8, Tma7, Rpl12, Rpl4, Actg1, Lamp1, Serp1, Ppp2r1a, Gstm3, Tyrobp, Rps18-ps6, Rpl13a, Gm16409, Rpl36al, Rpl36a, Rps18, Prdx5, Lgmn, Serpinb6a, Gm12191,
Rps27a, Gm10335, Srxn1, Ctsb, Gc, Rbbp7, Gm13430, Fmo5, Arhgdia, Arl6ip5, Rpl23a, Fth1, Eif4a1, Sat1, LOC100503055, Rpl32, Rpl18, Rps15a, Rpl17-ps10, Cp, Wfdc17, Acsl5, Trf, Rps5, Eif5a,
Tpt1

Down-regulated or lower (298):
Aadac, Abcb11, Abcd3, Abhd14b, Acaa1b, Acaa2, Acad11, Acat1, Acat3, Acox1, Acsl1, Acsm1, Adh4, Adtrp, Afm, Agmat, Agt, Agxt, Ahcy, Akr1c14, Akr1c6, Alas1, Aldh1a1, Aldh1l1, Aldh6a1,
Aldh8a1, Amacr, Amdhd1, Ang, Angptl3, Aox3, Apoa2, Apoc1, Apoc4, Apoh, Apon, Aqp9, Por, Asgr1, Asl, Ass1, Atp5pf, AW112010, Azgp1, BC052688, BC089597, Bhmt, Bkgd, Bnip3, C1s1,
C3, C4b, C8a, C8b, C8g, C9, Ca3, Cat, Cbs, Ccs, Cd1d1, Cd302, Cdo1, Cebpa, Ces1c, Ces1d, Ces1f, Ces2a, Ces3b, Cfhr1, Cfi, Chchd10, Cisd1, Cmbl, Col18a1,
Comt, Cpn2, Crot, Scp2, Cyb5a, Cyp17a1, Cyp1a2, Cyp27a1, Cyp2b13, Cyp2b9, Cyp2c23, Cyp2c29, Cyp2c37, Cyp2c50, Cyp2c54, Cyp2c68, Cyp2c70, Cyp2d10, Cyp2d26, Cyp2e1, Cyp2f2, Cyp2j5, Cyp3a11, Cyp3a13, Cyp3a25,
Cyp4a10, Cyp4a14, Cyp4f14, Cyp4f15, Cyp4v3, Cyp7a1, Cyp8b1, Dbi, Dbp, Dcaf11, Dcxr, Ddt, Dgat2, Dio1, Crp, Dpyd, Dpys, Ebp, Ech1, Echs1, Eci1, Eci2, Eif4a2, Elovl2, Ephx2,
Errfi1, Etfa, Etfb, F13b, F2, F5, F7, F9, Fabp1, Fah, Fbp1, Fetub, Fga, Fgb, Fgg, Fgl1, Fxyd1, Gabarapl1, Gamt, Gcdh, Ghr, Gjb1, Gjb2, Glo1, Gls2,
Glul, Glyat, Gnmt, Gpx1, Gsta3, Gstk1, Gstt1, Gstz1, Gulo, Gys2, H2bc13, H2bc4, Haao, Hacl1, Hadh, Hagh, Hal, Hamp2, Hbb-b1, Hc, Hebp1, Hgfac, Hibadh, Hmgcs2, Hpd,
Hsd11b1, Hsd17b2, Hsd17b6, Hsd3b7, Igf1, Igfbp2, Igfbp4, Iigp1, Inhca, Inmt, Itih1, Itih4, Klkb1, Kng1, Lap3, Lcat, Leap2, Lifr, Lipc, LOC100048884, Lpin1, Maob, MARC2, Mat1a, Mbl1,
Mbl2, Msrb1, Mtarc1, Mug1, Mug3-ps, Mup10, Mup3, Mup7, Nat8f1, Nat8f2, Ndrg2, Ndufb11, Nit2, Nnmt, Hrg, Nudt7, Oaf, Oat, Oaz1, Oaz1-ps, Orm2, Otc, Pah, Paics, Pank1,
Pcbd1, Pck1, Pecr, Phyh, Pigr, Pipox, Plg, Plpp3, Pon1, Ppara, Proc, Pxmp2, Pygl, Pzp2, Qdpr, Rdh7, Reep6, Retsat, Rgn, Rida, Rnase4, Saa1, Saa2, Saa4, Sardh,
Sds, Sec14l2, Sephs2, Serpina10, Serpina1a, Serpina1b, Serpina1c, Serpina6, Serpinc1, Serpind1, Serpinf1, Serpinf2, Serping1, Slc10a1, Slc17a2, Slc22a1, Slc25a47, Slc27a2, Slc27a5, Slc2a2, Slc38a3, Slc38a4, Slc3a1, Slco1b2, Sord,
Sult2a8, Sult3a1, Suox, Tdo2, Tfr2, Thrsp, Tmem205, Tmprss6, Tst, Ttc36, Ugt1a10, Ugt2a3, Ugt2b1, Ugt2b36, Ugt2b5, Ugt3a2, Uox, Upb1, Upp2, Urah, Vkorc1, Vtn, Wfdc21
